# Cell-Permeable Stapled Peptide Coactivator GSE108308 4

Organism: Homo sapiens
Source: Enrichr library RNAseq Automatic GEO Signatures Human
Set type: genes differentially expressed between conditions of a GEO RNA-seq study

Up-regulated or higher (250):
ABCF1, AC009302.2, ADAT2, ADSL, ANKRD11, ANKRD17, AP000275.65, APEX1, AREG, ATF3, ATP1B3, BAZ1A, BAZ1B, BCLAF1, BDP1, BOLA3, BRIX1, BUB1B, C1D, CA12, CAP2, CBFA2T3, CCDC34, CCDC47, CCDC88C,
CCND1, CEBPZ, CENATAC, CHD1, CHMP4B, CLDN7, CLSPN, CNNM2, CRKL, CSNK2B, CTCF, CTR9, CYCS, CYP1B1, DDIT3, DDX10, DDX21, DDX24, DDX46, DEK, DKC1, DNAJC2, E2F6, EEIG1, EGR3,
EIF1AXP1, EIF3A, EIF3C, EIF3E, EIF3J, EMC2, EML5, EPRS1, ESF1, ETF1, EZH2, FAM111B, FAM133DP, FKBP4, FOS, FOSL2, FOXC1, FRG1BP, FTSJ3, FUBP1, GADD45A, GARS1, GCC1, GPATCH4, GREB1,
GRPEL1, GSPT1, HADHA, HECTD1, HEY2, HMGB2, HSP90AA1, HSP90AB1, HSPB8, HTATSF1, IER5L, IMP4, IRS2, IRX2, ITGB1P1, ITPK1, IWS1, JAK2, JMJD8, KAZN, KCNK6, KCTD3, KIF21A, KMT2B, LSG1,
LSMEM2, LTO1, LYAR, MAPT, MCMDC2, METRN, MPHOSPH10, MSX2, MT-ND5, MT-ND6, MTIF2, MTRNR2L4, MTRNR2L8, MYBL1, MYC, NABP1, NACA4P, NAT10, NAV2, NCALD, NEMF, NFIC, NMD3, NMT1, NOC3L,
NOL8, NOM1, NOP14, NOP56, NOP58, NOP9, NOS1AP, NOVA2, NPM1, NRIP1, NSMF, NUCLEOLIN, NUPR1, OGFOD1, OLFM1, PABPN1, PALM2AKAP2, PDCD11, PDGFA, PELP1, PGR, PHIP, PLIN5, PNN, POLE3,
POLR1G, PPIG, PPM1K, PPRC1, PRAG1, PRELID3B, PRP4K, PRPF38B, PRRC2C, PSMG1, PTMA, PTMS, PTP4A1, PUM3, RABEP1, RARA, RASGRP1, RBBP8, RBM25, RESF1, REXO4, RIF1, RNF223, RP11-367E12.4, RP11-603J24.9,
RP11-611O2.3, RP4-777O23.3, RPF2, RPL14, RPS24, RPS26, RPS4X, SACK1A, SAFB2, SARS1, SBDS, SDC3, SFXN4, SH3BP5, SIAH2, SLC26A2, SLC2A1, SLC37A4, SLC7A11, SLITRK2, SLK, SLTM, SMC3, SMC4, SMC6,
SNU13, SOX4, SRPRA, SRRM1, SRRT, SRSF7, SSB, SSBP1, STC2, STMN4, SUPT16H, TAF13, TARS1, TASOR2, TCOF1, TFAP2C, THBS1, TKT, TNFRSF10A, TNPO1, TOP1, TPM1, TSKU, TSR1, TWNK,
TXNRD1, TYW1, TYW2, UCHL5, UGCG, UPF3AP2, UPF3B, USP10, UTP14A, VASN, WDR43, WDR75, WDR77, WNK1, WWC1, XBP1, XRN2, YBX1, ZBTB40, ZC3H13, ZC3H7A, ZNF252P, ZNF302, ZNF428, ZNF609

Down-regulated or lower (250):
ABCC5, AC004076.7, AC007192.4, ACTG1, ALDH6A1, AP1M2, APMAP, ARFGAP1, ARL4A, ARL4C, ARNT, ARPC1B, ATP5MC1, ATP5MC2, ATP5ME, ATP6V0C, ATRAID, BAD, BCAR1, BLOC1S4, C11orf96, C12orf57, C1orf21, CACFD1, CAPN12,
CBX2, CBY1, CCNG2, CCT7, CD63, CD81, CDIPT, CDK2, CHST14, CHURC1-FNTB, CLDN4, CLPTM1L, CNTLN, COCH, COMT, COX6A1, COX7A2, COX8A, CRIP2, CSTB, CUTA, CYB5A, CYC1, DAPK3, DCAF11,
DDB1, DDIT4, DDR1, DDT, DDTL, DEPP1, DEXI, DIABLO, DPM3, DRD1, EDC4, EED, EEF1A1, EMD, EMP1, EPPK1, ETFA, FAM107B, FAM162A, FAM43A, FANCG, FBXO7, FMC1, FN1, FRAT1,
FXYD3, FZD2, GET4, GID8, GLCCI1, GLIS2, GNB1, GPAA1, GPR37L1, GPRIN3, GRN, GTF2IP1, GTF2IP4, GUK1, H4C3, HELZ2, HEXIM1, HIGD2A, HMGA1, HNRNPL, ID1, ID2, ID3, IDH2, IER5,
IGF2R, IGFBP5, ING3, IRF2BPL, JUP, KCTD10, KITLG, KLHL9, KMT5C, KRT19, LAGE3, LAMA5, LDOC1, LMNA, LRRC41, LYPD3, MAF1, MAGED1, MAPK13, MBOAT7, MGST2, MGST3, MICOS13, MORF4L1, MRNIP,
MRPS24, MT-CO3, MTCH1, MUC1, MXD4, MYH9, MYL6, NBPF15, NCOA3, NDUFB1, NDUFB8, NDUFS3, NDUFV1, NFKBIZ, NFS1, NME2, NME3, NPRL3, NR4A2, OCIAD1, PCGF3, PCLAF, PDCL, PDIA6, PGAM1,
PHLDA2, PKMYT1, PLCG2, PLK2, PLPPR2, PMFBP1, PMP22, PMS2P7, PNRC1, PPP1CA, PRDX1, PRR15L, PRRT2, PSMB5, PSMB6, PTBP1, RAB11B, RAB27B, RAB5B, RABAC1, RALGPS2, RASSF5, REX1BD, RGP1, RND3,
RNF43, ROMO1, RP11-134F2.7, RP11-206L10.2, RP11-691N7.6, RP11-791G16.2, RP11-80H18.3, RPA1, RPL10A, RPL18, RPL39, RPL7A, RPL8, RPLP0, RPRM, RPS10, RPS11, RPS16, RPS17, RPS18, RPS2, RPS20, RPS21, RPS27, RPS29,
RPS5, RPS7, RYBP, S100A16, SACK1B, SEC11A, SEC24C, SELENBP1, SEPTIN9, SERF2, SGSH, SHISA5, SIGIRR, SIVA1, SKIC2, SLC25A1, SLC2A4RG, SLC43A2, SLC4A2, SLITRK6, SMAD6, SOCS7, SPACA6, SRR, SSR4,
ST3GAL1, ST8SIA4, STOML2, STX6, SUN2, TAX1BP3, TFAP2A, TLNRD1, TMEM120A, TMEM179B, TMEM230, TMEM256-PLSCR3, TMEM79, TRAF4, TRAPPC3, TRIM59, TRIP6, TRMT112, TSPAN9, TTC8, TUBA1B, UPK3B, USP22, VIL1, VMP1

Study: GSE108308
